Organism: Homo sapiens
Source: Enrichr library L1000 Kinase and GPCR Perturbations
Set type: genes differentially expressed after knockdown, knockout, mutation or overexpression of the named gene
Resource: https://clue.io/

Up-regulated or higher (300):
ACBD3, ACBD4, ACKR5, ADAMTSL4, ADCY10, ADGRL4, ADM2, ADRA1A, ADRA1B, AFAP1, AGRP, AKR1C4, ALK, ANO2, APBB1IP, ASMTL-AS1, ATG12, ATP10A, BACH2, BICRAL, BPESC1, BRIP1, BTBD8, BTG4, BTN2A1,
C14ORF56, CABP5, CACNG3, CAPN10, CARF, CBLN1, CCAR2, CCDC106, CCDC121, CCDC181, CCNT1, CCPG1, CDC73, CFAP68, CHMP1B, CHRNB3, CHRNB4, CLCA3P, CLCN4, CNKSR2, CNTN5, CNTN6, COLQ, COPE, CPVL,
CSF3R, CSH1, CSH2, CSHL1, CSRNP2, CTAG2, CYP4F11, CYRIB, DBF4B, DBT, DCC, DDIT3, DHPS, DKFZP434C153, DOC2A, DOP1A, DRC3, ECSIT, ELOA2, EPHA5, ESM1, ETFDH, FAM106A, FAM222B, FBXO21,
FOXD3, FOXE3, FOXF1, FRS2, FRYL, FXR1, GABRB1, GABRR1, GADD45A, GALR2, GC, GCM2, GJA4, GNB1L, GON4L, GP6, GPER1, GRK4, GRM7, GTF2B, GUCY1A2, HDAC11, HIPK2, HK1, HNRNPC,
HS3ST3B1, HS6ST1, HTR2A, HYI, IFNA16, IFNA5, IL1R1, IQSEC2, IQSEC3, IREB2, ISYNA1, ITGB4, ITIH3, IZUMO4, JCAD, JHY, KCNK13, KHDC4, KIAA0408, KLHL21, KRT32, KRTAP4-7, KRTAP9-9, LCOR, LCT,
LIN37, LINC00588, LINC01587, LMAN2, LMOD1, LOC100272216, LOC100287483, LOC441204, LRRC40, LUZP1, MARS1, MAU2, MED22, MEG3, MEIS3P1, MFSD6, MGC2752, MGC4859, MLNR, MMP27, MNAT1, MPG, MRTFA, MTAP, MTHFD2L,
MTMR3, MTOR, MUSK, MYB, MYF5, MYO5C, MYRIP, MZF1, MZT2B, NCAM1, NDST3, NMT1, NPEPL1, NPHP1, NR0B1, NR1H2, NR1H4, NR2C2, NR2E1, NT5C2, OBI1, OGFOD3, OPN1SW, OR2B2, OR2F2,
OR7C2, OR7E47P, OR7E87P, OSBPL7, PCDHA2, PCDHB17P, PDC, PDE6B, PDPK1, PIP4K2C, PKD2L2, PLEKHM1, PLPPR4, PNRC1, POLM, POLR1HASP, POU1F1, PRO2012, PRPF6, PSG11, PTTG2, RAB33A, RBMXL2, RFX3, RIMS2,
RIPK1, RNF17, RORC, RPL10L, RPL27, RPL37, RPL7, RPS3A, RPS6KA2, RRN3P1, RTCA, SAMD14, SAYSD1, SDS, SEC14L5, SEC24B, SEMA3F, SERTAD2, SFXN3, SH3GLB1, SLC17A2, SLC22A11, SLC2A4, SLC37A1, SLC38A10,
SLC6A11, SLC6A5, SLCO1A2, SMAD5-AS1, SMIM8, SOX18, SP2, SPICE1, SPIDR, SRY, STARD8, STXBP3, SUPT5H, SYF2, SYN2, SYT17, TAS2R9, TBR1, TBX6, TEC, TEX12, TH, THPO, THYN1, TMA16,
TMEM151B, TMOD2, TNP2, TOB2, TRANK1, TRIM23, TRMT44, TRPC7, TSHZ2, TTBK2, TTC12, TTLL1, TTLL3, TUBB4A, TXNIP, UBQLN3, UBTD1, ULBP1, ULK1, VASH1, VEZT, VIPAS39, VPS33A, VPS39, VPS41,
WDR45, WDTC1, WNT3, ZBED4, ZBTB18, ZBTB7C, ZFAND3, ZHX3, ZIC4, ZNF205-AS1, ZNF214, ZNF221, ZNF224, ZNF225, ZNF277, ZNF287, ZNF355P, ZNF362, ZNF480, ZNF695, ZNF749, ZNF770, ZNF780B, ZNF81, ZPR1P1

Down-regulated or lower (300):
DUS2, ARFIP2, TMEM80, PCDHA5, RPS6KB2, TOE1, UBE2E3, KIF1C, SZRD1, RHOV, RAD51D, SPP2, HEATR3, VPS37C, SLC18A1, F2RL3, FAM120A, KCNC2, COA1, SLC2A1, ZC3H7A, CALM1, OGFOD2, LEFTY2, UXT,
HAND2, ORMDL2, MAP3K10, POLG, MLEC, CSTF2, PHB2, GRIN2D, CYP2B7P, ZNF174, ACADS, MIS18A, RGS3, ACTR5, TUT7, BNIP1, RRP7A, SH3GL1, PTPRC, PAQR5, TMEM9B, FBXO40, PUF60, CLCN5, STK11,
TNFRSF1A, MRPS28, WDR74, PYY2, PARP11, RRM2, IGHG1, SLC35C1, TEX261, RNF14, CYP24A1, SH2B1, UQCRC1, CCL17, FOXN2, CLCNKB, SHOX2, TPI1, STX3, CHAF1A, FAABTP, ATAD3A, COX4I1, SLC30A5, PCNX1,
ASTE1, FANCC, BAHD1, MRPS12, PSMD7, AKAP5, AKAP8, SRRT, GLYR1, MIEF1, FAM162A, MED31, KCNH4, SGK2, ARHGAP11A, EXTL3, SLC35F5, FTSJ1, TLCD3A, ZDHHC6, TINF2, TUBG2, ADAM19, TMEM186, ANXA2,
PPA1, HIRIP3, AP1S1, CBLB, TRAF2, RPS20, CTSL, AOC4P, HERC4, ZNF696, PARVB, THADA, DOCK9, POLQ, GTF3C2, RAB7A, LOC400084, ALG6, CNOT1, WNT16, CHRNB2, PTPRJ, RRM1, RTL8C, RAC3,
NDUFA3, FAM174C, TNFRSF10D, TNPO1, TECR, TSR2, MAP3K2, METTL1, EML3, EEF2KMT, AOPEP, PTGER3, ZNF614, MAPKAPK2, CLTC, ZNF32, GALK2, FBXO42, GART, KARS1, YBX3, PLEK2, SMYD5, TMBIM4, PDHX,
CYP20A1, CDC25A, MCTS1, CSK, SERP1, LTBP2, ZBTB32, ATP2C2, CCL24, B4GALT2, EXOG, ZNF7, SCEL, RECQL5, SS18L2, RCE1, PSD4, CDHR2, CFAP70, RAF1, BARX2, WDHD1, MIA2, HCG26, CNPY4,
SCN1B, DCAF1, NUP160, WDR4, TMEM134, EEF1AKMT2, FBRS, TMEM51, CPD, PSME4, RNH1, TSR3, SUB1, NAALADL1, TMEM238L, LHX5, DCAF17, ADIPOR1, BRD4, NCAPH, MTHFR, GOLT1B, TMEM126B, ATXN7L1, POP5,
OAZ1, SYT2, ERAL1, AFG3L2, RFPL3S, ANAPC13, GNL3LP1, PMM2, RPP14, PNMA2, RASSF7, MRPL16, PCDHB3, CCDC70, ATP5PO, EIF2B1, CNPY2, RPL8, PLCG1, CRY2, FZR1, FGF6, NABP1, API5, SPHK2,
PKN1, ZFP37, CRK, SUCLG1, RAB14, KRT8P12, GIT1, ITGAE, RIPOR1, TMEM147, CMC2, NSMCE4A, APPL2, SFT2D2, MYL10, RBM34, OPN3, UMPS, CCSER2, BUB1, ERBB3, CDKN2B, HAUS5, THOC1, MSL1,
LMO7, TLR6, LMTK2, RMND5A, SEPTIN10, TOLLIP, CBR1, COPS7B, FOS, RAD54B, SLC13A2, IPO7, GCNT3, DCBLD2, PRAF2, ARMC6, LRRC20, CSNK1G2, TEAD4, C10orf95, MIA, CHRNE, NDST1, TIMM10, PGK1,
SLC4A7, POGK, PDE11A, CD28, ATXN7, RER1, MAP2K1, MADCAM1, SF3B3, PPP1R17, LOC646934, MEN1, SYDE1, LRRC14, ENOPH1, ASAP3, TRAPPC12, ADPRH, PFN1, EBP, MCRS1, TAF10, TMEM109, HRH1, PIDD1

Gene set: NR0B2 knockdown 96h A549
